# BRD-A93393712_-666_MCF7_6.0_h_10.0_um

Organism: Homo sapiens
Source: Harmonizome dataset LINCS L1000 CMAP Signatures of Differentially Expressed Genes for Small Molecules
Set type: small molecule perturbation
Association: gene-small molecule associations by differential expression of gene following small molecule perturbation
Measurement: gene expression by L1000 assay

Increased expression (72):
1060P11.3, ABCB6, ABCC3, ABHD4, ADM, AK4, AKR1B10, AKR1C1, AKR1C2, ASNS, ATF3, ATP2B1, CBR3, CDKN1A, CEMIP, CKM, COL5A1, CRYAB, CTH, CXCL8, DDIT3, DDIT4, DDX3Y, DKK1, DUSP5,
FOLR1, G6PD, GARS1, GCLM, GDF15, HBEGF, HCAR3, HERPUD1, HMOX1, HSPA1A, IFRD1, KLF4, KRT17, KRT6B, KYNU, MAFF, MCL1, ME1, MUC5B, MYC, NAMPT, NFIL3, PCK2, PHLDA1, PHLDA2,
PIR, PLAC8, PLAUR, RNF167, RPS11, S100A2, S100A9, S100P, SERPINB2, SERPINH1, SERTAD2, SLC7A11, SPRY2, TGFBI, TNFRSF12A, TREM1, TRIB3, TRIM16, TXNRD1, UPP1, WARS1, ZFP36

Decreased expression (31):
A2M, ACTG2, ADIRF, ANKRD36B, CCDC86, CXADR, ESR1, FGFR2, GOLGA8A, GOLGA8B, HES1, HOXB7, HPGD, KHDC4, LRIG1, MFNG, MGP, MLEC, MRTFB, NT5DC2, PNMA8A, PPP3CA, PRKCD, RFX5, RGS5,
RPL31, RSRP1, SELENBP1, SPTBN1, TGFBR3, TMSB15A
